Topotecan (hydrochloride)_NCI-H596
Homo sapiens, Harmonizome dataset Tahoe Therapeutics Tahoe 100M Perturbation Atlas

Topotecan (hydrochloride) perturbation in NCI-H596 cell line (Tahoe Therapeutics)

Set type: drug perturbation
Association: gene-drug perturbation associations by differential expression of gene following drug perturbation
Measurement: gene expression by RNA-seq

Increased expression (100):
PDE4D, PGK1, TRIO, NPM1, ZFAND3, COL5A2, GNPDA1, NDRG1, ESYT2, RERE, EXT1, BTAF1, PHF3, CENPF, SOD2, HELZ, MDM2, SLC38A1, NEK7, MKI67, HSP90B1, KMT2E, B2M, ADAR, TXNRD1,
NIPBL, FTH1, PTBP3, ABL2, ELF2, STC1, RPLP1, YWHAZ, HLA-B, SEC31A, MT2A, PSD3, TCF12, ACTG1, JMJD1C, LMO7, GFPT1, POTEF, ENAH, SENP5, FBXO11, ZNF292, NSMCE2, RPL23, FLNB,
OGA, GSK3B, PTMA, GRB10, AKAP13, CUX1, NAP1L1, CSNK1A1, P4HA1, PRRC2C, ANKRD11, PTPN12, AKAP12, RPS6, CANX, ZMYM2, TPD52, CD55, RAB1A, HSP90AB1, HSPA5, SMURF1, YWHAE, EFNA5, RPS3,
AKT3, NAMPT, DST, ELL2, ADAM10, ITGB1, CTNNB1, LDHA, EEF2, P4HB, RPL26, EIF1, CALR, UBC, RPL9, SGIP1, RBM39, UBR5, KDM2A, YBX1, LOC102724023, RUNX1, CNOT2, RPL7, TIMP3

Decreased expression (100):
- GAPDH (glyceraldehyde-3-phosphate dehydrogenase)
- TBC1D22A (TBC1 domain family member 22A)
- PDE10A (phosphodiesterase 10A)
- VIM (vimentin)
- GPRC5A (G protein-coupled receptor class C group 5 member A)
- CDH13 (cadherin 13)
- TTC3 (tetratricopeptide repeat domain 3)
- IGF2 (insulin like growth factor 2)
- MYO1E (myosin IE)
- ZBTB20 (zinc finger and BTB domain containing 20)
- EGR1 (early growth response 1)
- ERRFI1 (ERBB receptor feedback inhibitor 1)
- POLR2A (RNA polymerase II subunit A)
- VCL (vinculin)
- ASPH (aspartate beta-hydroxylase)
- HSP90AA1 (heat shock protein 90 alpha family class A member 1)
- BPTF (bromodomain PHD finger transcription factor)
- MAP1B (microtubule associated protein 1B)
- PABPC1 (poly(A) binding protein cytoplasmic 1)
- FN1 (fibronectin 1)
- TMSB10 (thymosin beta 10)
- HDLBP (high density lipoprotein binding protein)
- GRIK1 (glutamate ionotropic receptor kainate type subunit 1)
- LAMA4 (laminin subunit alpha 4)
- TPT1 (tumor protein, translationally-controlled 1)
- SMYD3 (SET and MYND domain containing 3)
- AGAP1 (ArfGAP with GTPase domain, ankyrin repeat and PH domain 1)
- NAV2 (neuron navigator 2)
- MORF4L2 (mortality factor 4 like 2)
- ERC2 (ELKS/RAB6-interacting/CAST family member 2)
- ROBO2 (roundabout guidance receptor 2)
- SLC38A2 (solute carrier family 38 member 2)
- CCNI (cyclin I)
- RPL11 (ribosomal protein L11)
- RBM25 (RNA binding motif protein 25)
- APBB2 (amyloid beta precursor protein binding family B member 2)
- SYT1 (synaptotagmin 1)
- NKD1 (NKD inhibitor of Wnt signaling pathway 1)
- EPS8 (EGFR pathway substrate 8, signaling adaptor)
- UBE2D3 (ubiquitin conjugating enzyme E2 D3)
- INTS6 (integrator complex subunit 6)
- RABGEF1 (RAB guanine nucleotide exchange factor 1)
- NF1 (neurofibromin 1)
- TOR1AIP2 (torsin 1A interacting protein 2)
- TXNIP (thioredoxin interacting protein)
- RPS8 (ribosomal protein S8)
- ENO1 (enolase 1)
- PRKCA (protein kinase C alpha)
- RABGAP1L (RAB GTPase activating protein 1 like)
- FNDC3B (fibronectin type III domain containing 3B)
- RPS19 (ribosomal protein S19)
- FAM13A (family with sequence similarity 13 member A)
- VMP1 (vacuole membrane protein 1)
- ERO1A (endoplasmic reticulum oxidoreductase 1 alpha)
- CARD16 (caspase recruitment domain family member 16)
- RBPJ (recombination signal binding protein for immunoglobulin kappa J region)
- ZMYND8 (zinc finger MYND-type containing 8)
- FTL (ferritin light chain)
- SPTBN1 (spectrin beta, non-erythrocytic 1)
- ZSWIM6 (zinc finger SWIM-type containing 6)
- MYOF (myoferlin)
- PARD3 (par-3 family cell polarity regulator)
- AHNAK (AHNAK nucleoprotein)
- GOLGA4 (golgin A4)
- RPL15 (ribosomal protein L15)
- SEMA3A (semaphorin 3A)
- BRIP1 (BRCA1 interacting DNA helicase 1)
- SERPINE1 (serpin family E member 1)
- AP3B1 (adaptor related protein complex 3 subunit beta 1)
- SND1 (staphylococcal nuclease and tudor domain containing 1)
- PTPRM (protein tyrosine phosphatase receptor type M)
- SRP54 (signal recognition particle 54)
- PTPRN2 (protein tyrosine phosphatase receptor type N2)
- MYCBP2 (MYC binding protein 2)
- SLTM (SAFB like transcription modulator)
- HERC4 (HECT and RLD domain containing E3 ubiquitin protein ligase 4)
- MBNL2 (muscleblind like splicing regulator 2)
- ATF4 (activating transcription factor 4)
- MAML2 (mastermind like transcriptional coactivator 2)
- RORA (RAR related orphan receptor A)
- NFAT5 (nuclear factor of activated T cells 5)
- HMGA2 (high mobility group AT-hook 2)
- CMIP (c-Maf inducing protein)
- SLC2A3 (solute carrier family 2 member 3)
- MACF1 (microtubule actin crosslinking factor 1)
- ASH1L (ASH1 like histone lysine methyltransferase)
- PRELID2 (PRELI domain containing 2)
- DOCK4 (dedicator of cytokinesis 4)
- NUFIP2 (nuclear FMR1 interacting protein 2)
- HNRNPA2B1 (heterogeneous nuclear ribonucleoprotein A2/B1)
- HNRNPC (heterogeneous nuclear ribonucleoprotein C)
- RPS2 (ribosomal protein S2)
- FNIP1 (folliculin interacting protein 1)
- STAG2 (STAG2 cohesin complex component)
- S100A9 (S100 calcium binding protein A9)
- ADARB2 (adenosine deaminase RNA specific B2 (inactive))
- RPS17 (ribosomal protein S17)
- ATXN1 (ataxin 1)
- LRRFIP1 (LRR binding FLII interacting protein 1)
- PKM (pyruvate kinase M1/2)
